GSE154074 2 V 4 BLEOMYCIN MOUSE
Mus musculus, Enrichr library RummaGEO DrugPerturbations 2025

Study: GSE154074
Set type: genes differentially expressed after treatment with a drug or compound
Resource: https://rummageo.com/

Up-regulated or higher (1523):
Sh2b3, Vcpip1, Mfge8, Fam110d, Ptpn1, Nfam1, Dock10, Jchain, Lama2, Gars1, Rps5, Srp72, Ccr2, Laptm4a, Fkbp14, Picalm, Csf1r, Nckap1, Sec23a, Jam2, Fkbp10, Ufm1, Tgfbi, Coxfa4, Tubb2a,
Sh3glb1, Ace, Shroom4, Lgals8, Podxl, Nrros, Eif2s1, Sema6b, Rplp0, Col4a3, Tagln2, Vcl, Gpcpd1, Tlr7, Cfl1, Hif1a, Ctnna1, Cd74, Emilin2, Itgb2, Cemip2, Ncoa4, Gpm6a, Ets2, H1f2,
Plk2, Flrt3, Susd6, Rpl35a, Trarg1, Rps27a, Wls, Rgs16, Ticam2, Myh9, H3-3B, Pdzd2, Lpp, Lrrc8b, Tek, Cmtm3, CCL21, Gpc4, Il33, Arpc5, Lrp12, Fkbp7, Spg21, Lix1l, Rpl38,
Col8a1, Serinc3, Prcp, C1qb, Rcn3, Atrn, Lifr, Ulbp1, Zmiz1, Fbxw2, Sar1a, Nufip2, Timp1, Enpp2, Prkacb, Mtmr9, Ndfip1, Nxpe4, Thbs1, Itga3, Skil, Lpar1, Eda2r, Marchf1, Rap1a,
Ly86, Sumo2, Clec4e, Mmp14, FCGR1A, Igf1, Mcam, Cep170, Eif5a, Lyve1, Rps19, C3ar1, Tmem168, Adamts12, Usp9x, Hivep1, Mtmr2, Fnbp1l, Taf9b, Erp44, Thbs4, Pip4k2a, Tnip3, Hnrnph2, Srpra,
Galnt1, Rps6, Uqcrb, Rnf115, Postn, Arrb1, Rps24, Slc6a8, Rps26, Npc1, Lamp3, Tank, Ctsa, Ywhaq, Cdc42se2, Nsa2, Rbm7, Dennd4a, Plp2, Aspm, Spag9, Zeb1, Rps4x, Cox6a1, Gucy1a1,
Fscn1, Cd84, Cxcl14, Dennd4c, Atp5pb, Rrm1, Golga7, Serpine2, Lgals9, Tuba1c, Caprin1, Epha3, Atad1, Arsa, Samd8, Grina, Rhob, Psmd14, Ppp1ca, Fads1, Tomm20, Gng11, Ston1, Jcad, Plin2,
Myo1b, Bak1, Axl, Selenof, Tmem176a, Slc8a1, Rrm2, Scarb1, Cd36, Nup205, Tmod2, Brinp1, Cers2, Rps27l, Glg1, Scoc, Mif, Nt5e, Ninj1, Pmp22, Heph, Ism1, Ifnar2, Hsd17b7, Apbb2, Slc15a3,
Got2, Rab32, Med14, Txndc5, Eif2ak1, Ccn1, Rarres2, Havcr2, Slc35f6, Chm, Col6a2, Trip12, Npnt, Msr1, Errfi1, Rps10, C1qtnf7, Cfp, Mapk1, Plod2, Ccdc80, Bcam, Hgsnat, Ankrd13a, Tmed10,
Zmpste24, Ccbe1, Adam10, Srgn, Sptlc2, Tlr2, Tbxas1, Chsy3, Clcn5, Mospd2, Fbn1, Stt3a, Arf4, Rcn1, Nsf, Ddost, Clec5a, Cnot6, Tnfrsf1b, Msn, Hsd11b1, Lamb3, Gpc3, Zeb2, Ctps1,
Cox7b, Ddx3x, Krt7, Ildr2, Esyt1, Mfap4, Col4a2, Fmo2, Arpp19, Cstb, Ptbp1, Ctsl, Sigmar1, Scarb2, Arpc4, Itga1, Nrp1, Hspg2, Foxf1, Ackr5, Actn4, Slc27a6, Nedd9, Fads2, Tmx3,
Golt1b, Rps11, Septin7, Mid2, Atp6v0d1, Ugcg, Cox7c, Laptm5, Rassf2, Vim, Gnai3, Ifngr2, Slc66a3, Ipo9, Plbd1, Gnai2, Sdf4, Cep192, Crip1, Gpr146, Vps25, Smpdl3a, Gng12, Nostrin, Agpat4,
Pcyox1, Rab1a, Pls3, Slc31a2, Carhsp1, Dusp3, Psap, Chst11, Tinagl1, Jak2, Icam2, Plpp1, Derl1, Ppib, Marcks, Ric1, Tmem184c, Klf7, Rab6a, Maoa, Sell, Cdh11, Ipo5, Pik3cg, Tifab,
Rps25, Colgalt1, Usf3, Serping1, Mcm4, Tmed2, Lrg1, H1f5, Rap2c, Cldn18, Smchd1, Plac9, Pdgfrb, Vcan, Cd44, Man2a1, Tlr8, Itgb5, Surf4, Sh3bgrl3, Ppp1r14b, Rpl8, Ccng1, Flt4, Uhmk1,
Trpt1, Itgam, Pi15, Ssr2, Slco2a1, Cavin3, Spp1, Sema3f, Acer2, Nup155, Eif4ebp1, Ifit2, Lrrk2, Clec14a, Tkt, Igfbp7, Ube3a, Klf6, Ctsb, Abcg1, Lgalsl, Nucks1, Capn2, Ythdf3, Tspan8,
Rpl22l1, Angpt1, Tle5, Slc29a3, Cpeb4, Ehd2, Mtpap, Fstl3, Arap2, Adgrl4, Vgll3, Cnot6l, Gja4, Arcn1, Prag1, Tax1bp1, Ugp2, Tbx5, Zfp518a, Arhgap29, Ecm1, Evi2b, Cyfip1, Atp6ap2, Rps29,
App, Rab8b, Calu, P2ry2, Itpripl2, Adamts4, Psmd8, Capza1, Itga4, Tcn2, Kcnk13, Vps13c, Ctnnb1, Chl1, Tmtc3, Gpnmb, Scel, Nav1, Capns1, Itgax, Cysltr1, Fas, Tpx2, Vdac2, Rbpj,
Lamp2, Kitl, Pla2g7, Ppp2r5c, Taok1, Pakap, Trp53inp1, Ptprc, Arhgef3, Adgrl2, Capza2, Sf3b4, Akap5, Erln, Myof, Tmem87b, Rps7, Selplg, Socs3, Tbx4, Lrrc58, Eif5a2, Hoxa5, Exoc4, Prkar2a,
Osmr, Cbl, Degs1, Cybb, Scn3b, Pea15a, Rab7, Crtap, Arl11, Cemip, Hnrnpab, Tgm2, Rhog, Washc5, Rad23b, Gcnt2, Rps20, Galns, Ackr3, Ostf1, Rac1, Slc40a1, Eci2, Hipk2, Cald1,
Dpysl2, Wipf3, Apoe, Ifngr1, Cops2, Ddah1, Tma7, Nckap1l, Samd12, Gucy1b1, Man2a2, Arhgdia, Cdc50a, Rpl26, Emp1, Anxa2, Dhrs1, Atf6, Prelp, Myl12b, Adam17, Krt80, Klf13, Elob, Fam120a,
Clcn4, Arl1, Colec12, Abhd17c, Tcea1, Pten, Plxnc1, Syngr2, Scube1, Ms4a7, Ly6e, Fn1, Chp1, Hivep3, Hmox1, Rbms1, Ywhab, Psmb8, Pttg1ip, Ssr3, Ghitm, KIAA0040, Myadm, Xiap, Has2,
Pappa, Pag1, Cd86, Fem1c, Cast, Trex1, Cd302, Ptprd, Hyal2, Sod3, Mtmr6, Ext1, Rnase4, Rassf4, Clec4d, Ppia, Rnf149, Zcchc24, Rpl31, Sirpa, Lgals3, Lnpep, Dpp4, Pros1, Ndrg1, Siglec1,
Snap23, Tmco1, Cpt1a, Adgra2, Tfpi, Atp1a3, Akr1b1, Sema3a, Ptprj, Dock1, Cd68, Ehd3, Natd1, Psmc1, Cndp2, Pcdh17, Ackr2, Maea, Ireb2, Manba, Sfrp1, Yme1l1, Ndst1, Cd63, Hcfc1,
Itgav, Slc25a5, Ghrl, Septin2, Igsf6, Bgn, Lhfpl1, Rpl34, Tmem43, Ly9, Lrrc32, Fam111a, Cdc27, Tubb6, Gapdh, S1pr3, Cdc42ep4, Bltp1, Dock11, H2az1, Ythdf2, Srpx2, Btf3, Rpl28, Gpx1,
Asah1, Pfn1, Ybx1, Rps8, Adam15, Mef2c, Lhfpl2, Csde1, Gtse1, Rpl23a, Rpl7, Rab31, Lypla1, Atp6v0c, Fkbp5, Dlc1, Ubl3, Rap2b, Ppp1r18, Lpcat3, Ssb, Ccn2, Tspan7, Dpysl3, Angptl2,
Dclk1, Rell1, Tacc1, Ccny, Ccn4, Clu, Cacul1, Macf1, Phlda3, Mindy2, Brox, Smim13, Tmem167, Kcnn3, Btla, Mrtfb, Ablim1, Itga2, Myo5a, Psma1, Ext2, Uba3, Jup, Heatr1, Il1rn,
F13a1, Grn, Scnn1g, Robo4, Rack1, Tmem100, Sertad2, Snu13, Cyyr1, Cfb, Wdr75, Lamc1, Ldb2, Cox5a, Psmb1, C1qtnf6, Sppl2a, F2r, Timp3, Uba1, Fst, Tpm4, Btg1, G6pdx, Rtn4,
Ier3, Hnrnpk, Tgm1, Fermt2, Slc7a8, Fermt3, Ppt1, Slc30a7, Mfsd1, Osbpl8, Arpc3, Diaph3, Atp1b3, Plekhg1, Aqp5, Serinc1, Cdc42ep1, S100a4, Rpl13, Vstm4, Rpl27a, Arf1, Top2a, Ptp4a2, Maged2,
Timp2, Fabp5, Lamc2, Mertk, Sacm1l, Tgfbr1, Hmgn2, Lamp1, Abcg2, Fzd1, Nup98, Pdzrn3, Adgre1, Hdlbp, Sulf1, Bcl2l11, Angptl4, Purb, Rnf150, Larp4, Dnajb12, Cav2, Sacs, Scn7a, Snai1,
Cdc42, Ttll7, Calm2, Anxa5, Elovl5, Lgals1, Cyria, Cd93, Akap11, Mmrn1, Wsb1, Ppa1, Qki, Tmem176b, Ddb1, Slc39a10, Man2b1, Robo2, Plscr3, Slc33a1, Cldn5, Plaur, Arhgap31, Dbi, Rpl10a,
Kcnh1, Pcdhgc3, Rlim, Slc39a8, Tnfaip2, Akr1a1, Ucp2, Nptn, Glud1, Dmxl2, Mrc1, Epb41l2, Hvcn1, Hgf, Heg1, Entpd1, Rpl21, Lyn, Xrn2, Commd3, Calm1, Tnfsf13b, Ctsh, Fads3, Vcam1,
Twf1, Pecam1, Cdh5, Ikzf1, Acp1, Rpl29, Tgfb1i1, Rps21, Sdcbp, Flnb, Cyba, Lipa, Map3k7, Mme, Mmp12, Ubqln2, Rpl14, Trim16, Abi2, Armcx4, Fau, Eef1a1, Klhl5, H1f1, Ranbp2, Rbm46,
Cd200r1, Med13, Cd300lf, Loxl1, Stard4, Tnpo1, Lcp1, Plat, Rpl23, Olr1, Trps1, Pik3c2a, Ano5, Rab5c, Lamb1, Coro1c, Pla1a, Clptm1, Ctsc, Trem1, Egflam, Slc7a5, Pcdh18, Selenon, Abhd12,
Ncapg2, Acot9, Pdgfra, Wwtr1, Gnpnat1, Cmklr1, Selp, Naca, Tnc, Cyp7b1, Zc3hav1, Rnf139, Acp2, Gprc5a, Ube2l3, Birc6, Tlr4, Sparcl1, Rpsa, H3c13, Plek, Col4a1, Gda, Calr, St8sia4,
Mmp2, Gdi2, Mrc2, Lox, Cd34, Tubb4a, Limch1, Trpc6, Cxcl16, Kit, Mbnl2, Rps16, Ncald, Arpc1b, Cdo1, Ptges, Rpl18a, Ccna2, Pkm, Spry4, Eif4a1, Igfbp2, Itm2b, Cd80, Spock2,
Stt3b, Ddx21, Ap3m1, Glrx3, Anxa3, C5ar1, Ntn1, Ssr1, Hmcn1, Resf1, Actr3, Zfp385a, Apoc2, Ccl2, Sgk1, Sema6d, Cse1l, Sec13, Grk5, Dtx4, Fxyd5, Rpl32, Cryab, Nsg1, Plxdc2,
Cxcl13, Cd33, Hs2st1, Emilin1, Ckap4, Bst1, Npc2, Rbms2, Cystm1, Sbf2, Hspa13, Elk4, Slc44a1, Tmem184b, Tm9sf2, Ssh2, Pdlim1, Ifi30, Col6a3, Arhgdib, Hbegf, Stk24, Mafb, Fbln5, Mis18bp1,
Gba1, Heyl, Uck2, Gpihbp1, Rpl3, Slc3a2, Gyg1, Capg, Celf2, Ppm1f, Cd151, Tram2, Ube2j1, Rtraf, Actg1, Gm2a, Rpl15, Ogfrl1, Pkd2, Tacstd2, Hmga1, Psen1, Lcn2, Copb2, Fstl1,
Tmed3, Ifnar1, Col12a1, Lrpap1, Marco, Cdk19, Atp6ap1, Disp2, Tgfbr2, Gpm6b, Wdr1, Svep1, Lama1, Pmepa1, Rnf13, Lipg, Rab12, Adm, Adgrf5, Glipr2, Pitpna, Plau, Ubr3, Psma4, Gjb4,
Nrp2, Actr2, Canx, Cd81, H3-3A, Rtn4rl2, Myo1c, Zbtb20, Apobec1, Bicc1, Emp3, Septin11, Mmrn2, Ptger2, Sh3bgrl, Pank3, Dpep2, Sema6a, Leprot, Pilra, Dynlt3, Cox6b1, Mgp, Hexa, Ap1s2,
H1f0, Mctp1, Nid1, Abcd2, Inpp5d, IFI27L2, Nox4, Eng, Csgalnact1, Rps13, Tmem123, Sema5a, B2m, Sp3, Atp5f1c, Cul1, Pafah1b2, Hsd17b12, Nr2f2, Tmem88, Kdelr2, Sema3c, Stk17b, Zdhhc5, Timm17a,
Atp6v1e1, Enc1, Il6st, Fcer1g, Eif4g2, Rbm3, Tnfrsf1a, Tmod3, Cdk6, Alox5ap, Bmp2k, Hpgd, Coro1b, Emc3, Glrx, Gmfb, Tspan4, Nup43, Sgpl1, Osbpl9, Tiparp, Otulinl, Hnrnpf, Hook3, Slc35a4,
Tdo2, Ppfibp1, Rpl13a, Prex2, Pon2, Rpl17, Capzb, Ltbp1, Garre1, H3c1, Csmd1, Abca5, Slpi, Tmem140, Acp5, Prss23, Slc30a1, Tmsb4x, Trpm7, Sav1, Pld4, Fpr1, Arl6ip5, S100a6, Anapc1,
Pde4b, Spon1, St3gal1, Ubxn7, Mfap5, Slc44a2, Anxa7, Ptma, Slc38a6, Stab1, Cd53, Msrb1, Rps17, Ctss, Chst15, Tubb3, Reep3, Rps23, Id3, Cxcl12, Lrp1, Dhx9, Dap, Nrcam, Slc43a3,
Col5a2, Spred1, Cd38, Psma3, Tnfaip3, Tcf7l2, Slc30a4, Sptbn1, B4galt1, Psma2, Fgr, Rnf125, Iqgap1, Tab2, Cd52, Rraga, Col3a1, Clic5, Cpxm1, Fndc3b, Il2rg, Cd47, Slc71a2, Rps15a, Lpl,
Adgrg6, Mef2a, Ctsz, Extl3, Rps15, Cr1l, Icam1, Aff4, Lrrc59, Mmp8, Ywhah, Ttpal, Pdpn, Rpl11, Ywhaz, Il1r1, Sp1, Myct1, Kirrel1, Psmb7, Arhgap35, Acsl4, Pcna, Bmpr2, Gns,
Tfpi2, Flt1, Rab11a, Elk3, Pgk1, Tbx3, Ltbp3, Peak1, Nrep, Slc38a12, Ascc3, Gria3, Rap1gds1, Hexb, Mmp13, Ppp2ca, Mob1a, Abi1, Calcrl, Tspan9, P4hb, Manea, Zdhhc3, Crispld2, Mcm3,
Aqp1, Abca1, Vwf, Ptprb, Tlr3, Rapgef5, Kras, Rpl4, Ppp1r2, Dusp7, Tnfsf10, Rhoj, Ramp2, Rps18, Mbnl1, Mpp1, C1qc, Ubash3b, Pgam1, Spic, Ctsd, Spcs1, Acadsb, Clock, Clic1,
Lmna, Pou2af1, Pld3, Npm1, Ms4a4a, Cotl1, Api5, Grb10, Mxra8, Eif3i, Cltc, Rpl36a, Rpl36al, Slc16a6, Csf1, Exoc5, Ahnak, Anxa1, Clec7a, Adamts1, Vps26a, Rhoc, Lrrc8c, Nup160, Selenop, Rnf130,
Emcn, Gusb, Nck1, Zfp281, Furin, Cttnbp2nl, Zfand5, Sh3kbp1, Nf1, Ptgfrn, Fhl1, Tgfb1, Cebpd, Clmp, Ddias, Rpl24, Tpp2, Cap1, Bmper, Fli1, Slc16a9, Tyrobp, Prpf40a, Nr3c1, Cav1,
Tram1, Ptar1, Nek6, Itga6, Ndc1, Dnttip2, Fkbp1a, Tmem106b, Slc18a1, Rnd3, Ostn, Cers6, Napsa, Psma6, Rac2, Mmp10, Arhgef6, Kpnb1, Edem3, Litaf, Atp7b, Lims1, Gpr176, F7, Ggta1,
Id2, Gja1, Rnasek, Csrp1, Wnk1, Ndnf, Wnt7a, Elavl1, Cog5, Il4ra, Spi1, Edn1, Cdkn1a, Selenot, Adam9, Mki67, Ap2a2, Pum2, Itgb1, Lrp2, Tuba1b, Rpl37a, Igf2r, Slc16a2, A4galt,
Coro1a, Sec61a1, Abce1, Egfr, S100a10, Fen1, Kpna4, Dnajc8, Cfh, Eif2s2, Cyrib, Adamts15, Lgals3bp, Birc2, Dram2, Prpf8, Stx12, Serpinh1, Agfg1, Slc11a1, Myh10, Ca2, Ch25h, Olfm1, Knl1,
Ccr1, Sh3pxd2b, Cdkn2b, Edem1, Kars1, S1pr1, Mest, Gask1b, Vmp1, Hbp1, B3gnt3, Kdm7a, Slc6a2, Egr2, Nt5dc2, Tmsb10, Lpxn, Lman1, Pcbp2, Psmb3, Itga5, Ppic, Rpl27, Slc6a14, Ednra,
Slc39a6, Rpl6, Emc7, Dag1, Fndc3a, Rras2, Gspt1, Eif3e, Clec1a, Atp5po, Luzp1, Tmem37, Kctd12, Snx1, Cd164, Fth1, Uqcrc2, Fgf2, Malt1, Cox7a2, Taldo1, Mtmr10, Sdc3, Hip1, Ttyh2,
Sec31a, Tmem252, Clic4, Ltn1, Jak1, Tnfrsf12a, Hnrnpa1, Mthfd2, Selenok, Sparc, Tmed7, Nedd1, Pdia3, Eef2, Tpp1, Ptbp3, Hmgcs1, Cmpk1, Psmd2, Cyth4, Klhl6, Dazap2, Smc2, Dse, Ap2b1,
Rhoa, Pcolce, Mmgt1, Sting1, Rpl39, Tlr6, Rpl19, Rcsd1, Arl5a, Arpc2, Erap1, Vps35, Bmp5, Cacna1d, Cldn4, Col6a1, Nfib, Rps6ka3, Lclat1, M6pr, Pabpc1, Rpl9, Trappc8, S100a11, Nap1l1,
Serpine1, Csnk1g3, Sftpb, Lgmn, Plvap, Fzd4, Ecscr, Fam91a1, Tfec, Csf2rb, Dusp6, Cnn2, Slc43a2, Atp6v1a, Cnn3, Gnb1, Rap1b, Itgb6, Prdx1, Prnp, Rpl7l1, Gimap8, Bzw1, Mtpn, Slc34a2,
Dck, Ereg, Ogn, Ptpn12, Efemp2, Plcl2, Dab2, Psat1, Secisbp2l, Sema7a, Copb1, Hsd3b7, Dpt, Raph1, Adgrl3, Gas7, P2ry6, Ager, Efhd2, Pdia4, Myc, Apbb1ip, Ctsk, Cd9, Cish,
Upk3b, Rps28, Dpy19l1, Tln1, Ube2d3, Sftpc, Actb, Fbxl5, Pxdn, H6pd, S1pr2, Ythdf1, Slit2, Pim1, Mmp19, Acvrl1, C1qa, Skap2, Oxr1, Mfap3, Thbd, Esd, Sla, Tmem97, Cerk,
Rpl7a, Cln5, Gpx3, Ranbp1, Samhd1, Klhl9, Pde5a, Atp6v0d2, Mtnr1b, Slc39a14, Ptpra, Medag, Trem2, Plbd2, H2ac4, Itm2a, Olfml3, Mdfic, Gsap

Down-regulated or lower (1067):
Plch1 Adgb Rbm24 Cxxc1 Hdac7 Nectin4 Cfap44 Anks1 Olig3 Luc7l3 Pfkfb2 Ankrd54 Ankzf1 Ank3 Col20a1 Clk2 Drc4 Tmem232 Spag8 Eno4 Ccdc33 Ppl Ankmy1 Dixdc1 Rsph14
Shank1 Ckm Efcab12 Map3k19 Arfgap2 Prob1 Smim22 Ppp1r14c Lpar3 Gpr155 Cfap157 ZNF582 Dytn Arhgdig Grhl2 Arap1 Ccdc13 Plekhd1 Stxbp2 Ect2l Odf2l Dnaaf1 Prom1 Fn3k Cdk11b
Stk11 Cfap206 Nrbp2 Smarca2 Plin4 Runx1 Fsd1l Ccdc146 Stard10 Nphp4 Tcea3 Cgn Klhl33 Cracr2a Cfap221 Ribc2 Bphl Ppp1r9a Bbs1 Tcap Plxna3 Ttll10 Mylk4 Shh Klk12
Cfap298 Tex9 Vtcn1 Bbs9 Adam33 Espn Cys1 Pih1d2 Dynlt4 Tnnt3 Cfap263 ZNF660 Esrrg Srrt Ift54 Aspg Hddc3 Hdac6 Cabcoco1 Iqch C2cd5 Tspan1 Vipr1 Actc1 Armc2
Pclo Mtus2 Ccdc81 Gfy P2rx6 Hspa1a Cacnb1 Cyp2s1 Arhgap39 Clasrp Vwa3a Sirt7 Bdh1 Slc38a1 Prr15l Drc7 Irag1 Speg Spice1 Cdhr4 Tacr1 CYP2F1 Fam163b Adcy1 Leng8
Tnni3 Map7 Plekhg5 Cep164 Abcb6 Efhb Rere Gtpbp2 Ankrd65 P4ha2 Sphk2 Ascc2 Cfap69 Slc23a2 Stk11ip Ift88 Myom1 Cfap126 Rarb Drc12 Rpgr Sltm Stx4a Ift57 Cep89
Catip Kank1 Myl2 Acp7 Dcxr Kif9 Dpcd Ccdc187 Ccdc78 Ltbp4 Stk33 Dock6 Chad Ccdc180 Sin3b Cfap299 Usp43 Grk3 Rassf9 Sgsm3 Ulk4 Lyzl4 Liat1 Rfx3 Dnaja4
Foxj1 Auts2 Dnai1 Ccdc24 Nek11 Trak1 Fcgbp Megf6 Lrrc74b Appl2 Saxo2 Ehf Ovgp1 Slc7a10 Dmd Gsto1 Ccdc191 Zkscan7 Klhl38 Ccdc87 Ttc16 Ltk Slc6a15 Dnai2 Nek2
Pbx4 Cdkl4 Eef2k Sox6 Adgrv1 Kcna6 Ak9 Foxq1 Casz1 Rpgrip1l Lypd6b Dnah10 Cd24a Mycl Slc16a11 Cep131 Pcare Ankrd6 Sf3b2 Mtcl1 Ppp1r12c Naa16 Tjp3 Arhgef1 Akap8l
Syne1 Saxo4 Snrnp70 Klk14 Chchd6 Fbxl2 Armc3 Gfra1 Gmnc Sh2b1 Tbc1d30 Kctd8 Nhlrc4 Smco1 Pou1f1 Mprip Pxylp1 Morn1 Pcsk4 Dapk1 Rsph1 Prickle4 Hspa4l Klc1 Lyrm1
Ttll8 Ccdc157 Drc3 Eps8l1 Plekhg3 Clic6 Col27a1 Grik5 Chrm3 Mical3 Tcp11 Dnah12 RABL2B Ttll6 Ankrd13d Capn13 Katnip Agbl5 Kmt5c Lnx1 Cerkl Fbxo31 Cit Cnksr3 Kmt2b Kmt2d Ppp1r1b
Spag6 Ddo ZNF395 Sec14l5 Gpr37 Ldb3 Otud3 Rilp Ttc29 Cacna2d3 Chd3 Hdac11 Elof1 Cfap45 Trp73 Lypd2 Pi16 Cracdl Trpm4 Colq Spag17 Ccdc170 Sema4f Gnao1 Cuedc1
Mapk15 Ubxn10 Nek1 Ankrd45 Pcnt Per3 Cep126 Syne4 Iqub Ptpn13 Dnah1 Ryr2 Fhad1 Dqx1 Prpf40b Dhx16 Dnah6 Dync2i2 Synpo2 Hook2 Magix Fam149a Agap3 Alas1 Rsph4a
Homer2 Rhpn1 Nme5 Lrrc51 Smim5 Gtf2i Prr18 Myh11 Tnrc18 Rap1gap Tekt2 Rnf43 Ern2 Lgr6 Muc4 Adamdec1 Dnajb2 Esrp1 Tmprss2 Gripap1 Wnk2 Dlg5 Dmpk Tent5c Dnal1
Bspry Ccdc110 Ankef1 Lrrc43 Cfap43 Coq8b Ppip5k1 Efcab6 Crebzf Spata18 Pcp4l1 Usp36 Prodh Odad1 Cimap1b Rac3 Glis3 Lrrc7 Ttc39a Myh7 Shank2 Ppcdc Ano8 Lrrc73 Nek5
Nek10 Fkbp4 Mycbpap Mtus1 Pabpn1 Lhx5 Tspyl2 Tas1r1 Rgl2 Thbs3 Mapre3 Arhgef28 Atp2b2 Ddx39b Arhgap32 Dydc1 Fam227a Pygb Mgat3 Faah Adam28 Dalrd3 Ccser1 Rph3al Cep290
Esyt3 Hsph1 Six4 Dzip1l Taf1a Tbx1 Cxxc4 Efhc1 Erich5 Ppp1r12b Cfap141 Myb Tekt1 Shfl Sh3bgr Tctn2 Cfap47 Adcy6 Odf2 Sned1 Agbl4 Dpp6 Dnai3 Ppp1r16a Usp2
Cfap74 Ngef Ttc21a Rec8 Ctxn1 Palmd Akap6 Muc5b Hes6 Tmem94 Saxo6 Spata6l Intu Slc45a3 Morn3 Cds1 Sdccag8 Cnn1 Aox1 Rgs22 Tnk1 Ltf Lgals12 Cmya5 Slc10a5
Dtx3 Fam3d Myo18a Elf3 Sgsm1 Pou3f3 Grip1 Lrguk Flg Vsig10 Fbxl13 Crocc2 Zfp467 Fhdc1 Adam22 Clca1 Lars2 Eeig1 Ptpru Cfap58 Kif21a Foxn4 Dcdc2b Patj Cfap54
Drc10 Dnaaf11 Ppp1r26 Mzf1 Neurl4 Or6a2 Wnk4 Kif19a Dzank1 Dnai7 Syngap1 Calcoco1 Dus3l Ppp1r36 Ptprz1 Cimip2b Actn2 Cep83 Cfap77 Cfd Fcsk Armc9 Gga1 Taok2 Creld1
Slc7a4 Mecom Wdr93 Ankrd66 Wfdc2 Asb2 Cnot3 Tnnt2 Klk11 Irx2 Setd4 Rnf215 Hspa2 Tektip1 Slc27a2 Ccdc88c Tbcel Itga10 Eid3 Reep6 Epb41l4b Mb Spire2 Dnah11 Golga4
Cfap210 Fgf6 Sec14l1 Slc4a5 Klrg2 Upp2 Rorb Cimip5 Dcdc2a Fam47e Elmod1 Myo15b Acsm1 Erich2 Dennd2b Skic2 Naaladl2 Nr1d1 Kcnmb1 Ntaq1 Muc5ac Lratd2 Srsf5 Mapk12 Fank1
Fsd2 Slc12a7 Tacc2 Myo1h Gnaz Klhdc7a Syt17 Acss1 Olfml2a Col11a2 Fanca Uhmk1 Gprc5c Scrib Itga11 Gas2l2 Kcnk2 Cfap57 Bcl7a Mns1 Lhb Prdm16 Kif6 Ankfn1 Mok
Usp20 Rp1 Tff2 Cfap161 Plk5 Cnksr2 Cdhr3 KIAA2012 Cfap73 Spaca4 2510039O18Rik Cfap96 Rtl1 Dlx4 Rassf10 Ccn3 Cfap46 Fgfr2 Rsph9 Cfap65 Wdr72 Cep128 Pir Calml3 Six1
Igsf9 Gprasp1 Jph2 Cfap184 Echdc2 Mks1 Serpina9 Akap14 Epha5 Tchh Drc1 Ttc6 Strbp Stx1a Celsr1 Hydin Lca5 Capsl Ttn Mib2 Fam161b Gramd2a Tbata Zdhhc1 Slc1a5
Adamts20 Slc4a2 Cnksr1 Lman2l Ccdc150 Rab11fip4 Aqp7 Lama5 Lrrc26 Plxnb1 Gabra2 Lrrc10b Slc17a8 Spef1 Cspp1 Sppl2b Iapp Gp2 Unc119b D130043K22Rik Iqce Usp19 Scgb3a2 Map1b Eva1c
Tnxb Pigv Ift172 Ky Klhdc8b Pnck Ankrd42 Foxa1 Mcidas Ak7 Lrrc56 Banp Slc44a4 Fam216b Grhl1 Hip1r Ccdc181 Per2 Rgl3 Arglu1 Dbp Itgb4 Cul9 Lrrc23 Sox2
Cep70 Erbb2 Col4a6 Aldh3a1 Krtcap3 Pcgf2 Clip2 Kif24 Zfp692 Tyro3 Cbx7 Tex26 Spata13 Ttc12 Ccdc9 Lrrc71 Pck1 Dyrk1b Kifc2 Gck Map4k2 Card10 Drc8 Dnaaf2 Trim46 Pick1
Wnt11 Odad2 Tef Dlx6 Sfswap Aldh3b1 Sart1 ZNF839 Cd55 Trp53bp1 Clmn Igsf11 Cables1 Atp7b Myh7b Mcf2l Pcyt1b Vpreb3 Snx29 Ryr3 Plcg1 Caps2 Bbof1 Togaram2 Dvl1
Cfap100 Ca3 Ttc34 Fads6 Efnb3 Prkcz Pierce1 Zfr2 Hnrnpul2 Tsga10 Adh7 Dlec1 Flt3l Fuz Tlcd5 Cfap276 Ppp1r12a Rnf186 Lrriq1 Plch2 Cfap251 Rgs11 Adcy5 Cfap92 Cfap119
Metrn Gabre Iqank1 Neurl1a Igfbp5 Ikbkg Osbpl6 Slc27a1 Capn10 Ring1 Pdgfa Fbrs Gon4l Col8a2 Frmpd2 Rasef Osbpl10 Prr5 Pdia2 Kctd14 Vwa3b Endog Tle2 Ccdc148 Dnaaf4
Wdr90 Cfap70 Myh6 Gigyf1 Cfap61 Odad3 Sytl2 Cpe Ttll4 Rnf8 Eppk1 Nudt14 Mmp15 Pitpnm3 Dnah5 Fmo3 Clcn2 Ppp1r37 Zdhhc23 Sptbn2 Cfap97d2 Plp1 Epb41l1 Lrrc36 Gpr137
Elapor1 Rapgefl1 Erich3 Dapk2 Mlxipl Itprid1 Arhgef38 Sh3glb2 Fam161a Spef2 Stim1 Crocc Drc2 Tmc4 Arl3 Tymp Vill Phldb1 Tpm2 ZNF7 Wdr27 Cd4 Kif27 Lmod1 Pex6
Cry2 Hrnr Rab36 Enah Zfp579 Ubtf Ccdc171 Slc4a3 Rhpn2 Pnisr Zgpat Ccdc39 Fhod1 Ccdc17 Snapc4 Gnb5 Fgfr3 Agbl2 Scgb3a1 Osbpl3 Spmip6 Bmpr1b Ccdc60 Eno2 Fbf1
Sack1e Cfap91 Sorbs2 Lratd1 Mlph Grb7 Dnai4 Ccdc57 Plcb3 Slc6a17 Nsun7 Gabbr1 Deup1 Plekha5 Marchf4 St8sia6 Ttll3 Chkb Prr36 Pigr Sord Tns2 Rpusd3 Ttll9 Spdef
Atp2c2 Dnah2 Neurl2 Ankub1 Zbbx Phf1 Drc11 Crip3 Kash5 Cfap99 Cep295nl Als2cl Acsl3 Tsnaxip1 Zmynd10 Fam131a Il22ra1 Myo5c Kcnh3 Ubxn11 Itpka Atp10b Armh1 Tst Plin5
Ldlrad1 Ybx2 Bpifb1 Katnal2 Obscn Mall Lrig1 Rab3ip Arhgef19 Map3k21 Dync2h1 Jund Synm Dnali1 Atp2a2 Klhdc7b Syt10 Cibar2 Wdr49 Spata17 Cdc14a Hoatz Kndc1 Lekr1 Wwc1
Dnmt3a Gramd1b Dydc2 Hs6st3 Dedd2 Slc5a3 Grip2 Ldhb Pm20d2 Dmrt2 Hrc Ppil6 Mak Dync2i1 Cacna1g Ogfod2 Tppp3 Tspoap1 Muc6 Esrp2 Cux2 Rfx2 Ccdc30 Ptms Srcin1
Tchp Sec14l3 Hdgfl2 Scn5a Sfi1 Stk36 Mypn Mgst2 Akap9 Sdr42e2 Rnf207 Atp6v1c2 Syt5 Tnnc1 Nwd1 Fam13a Tekt4 Ift122 Mapk8ip3 Zfta Stpg1 Foxa3 B3gnt4 Sox21 Slc1a4
Cracr2b Cryaa Scube3 Dnah3 Abcc8 Snrpa Ccdc40 Entpd5 Odad4 Safb2 Mroh1 Jag2 Clxn Acsl1 Cfap53 Hap1 Vars2 Nav2 Csad Hepacam Fsip1 Hid1 Irx5 Dnah9 Cd300lg
Tmem212 Cyb5rl Gabrp Ttll13 Map9 Anp32b Daw1 Unc79 Cdk15 Rptn Mdh1b Txlng Des Kcnma1 Iqcg Kcnk12 Eif2a Cchcr1 Dnaaf3 Cdc20b Ift81 Wdr31 Otx1 Stmnd1 Pdzd7
Marchf10 Por Spag16 Ca8 Ppox Fbxl19 Dusp18 Diras2 Hhatl Fam81a Srrm2 Spint2 Engase Hs6st2 Wdr38 Atp6v1b1 Rassf7 Hmcn2 Frem2 Cyp2e1 Lrrc45 Ddrgk1 Inafm1 Crybg2 Ckmt2
Bltp3a Obsl1 Asb14 Nckap5 Spata24 Gpt Nme9 Fer1l6 Ciz1 Ca9 Dzip1 Rwdd3 Drc5 Scfd2
